BRD-K63068307_ZSTK-474_A375_24_h_1.11_um
Homo sapiens, Harmonizome dataset LINCS L1000 CMAP Signatures of Differentially Expressed Genes for Small Molecules

Set type: small molecule perturbation
Association: gene-small molecule associations by differential expression of gene following small molecule perturbation
Measurement: gene expression by L1000 assay

Increased expression (67):
- GSDMB (gasdermin B)
- PTPRO (protein tyrosine phosphatase receptor type O)
- ANKRD10 (ankyrin repeat domain 10)
- LGALS4 (galectin 4)
- MFAP5 (microfibril associated protein 5)
- LYZ (lysozyme)
- SATB1 (SATB homeobox 1)
- POLD4 (DNA polymerase delta 4, accessory subunit)
- AGR2 (anterior gradient 2, protein disulphide isomerase family member)
- MANSC1 (MANSC domain containing 1)
- H2BC12 (H2B clustered histone 12)
- HDAC9 (histone deacetylase 9)
- F2RL1 (F2R like trypsin receptor 1)
- CXCL10 (C-X-C motif chemokine ligand 10)
- IRS2 (insulin receptor substrate 2)
- DAPK1 (death associated protein kinase 1)
- PYCARD (PYD and CARD domain containing)
- FBN1 (fibrillin 1)
- NR4A2 (nuclear receptor subfamily 4 group A member 2)
- CAMLG (calcium modulating ligand)
- 1060P11.3
- SOD2 (superoxide dismutase 2)
- GAS6 (growth arrest specific 6)
- BEX4 (brain expressed X-linked 4)
- CCNB1IP1 (cyclin B1 interacting protein 1)
- GREM1 (gremlin 1, DAN family BMP antagonist)
- MVP (major vault protein)
- EPHA3 (EPH receptor A3)
- COMP (cartilage oligomeric matrix protein)
- PIGP (phosphatidylinositol glycan anchor biosynthesis class P)
- SNHG32 (small nucleolar RNA host gene 32)
- LGR5 (leucine rich repeat containing G protein-coupled receptor 5)
- RFNG (RFNG O-fucosylpeptide 3-beta-N-acetylglucosaminyltransferase)
- TOX3 (TOX high mobility group box family member 3)
- HEBP1 (heme binding protein 1)
- BTBD3 (BTB domain containing 3)
- MPDZ (multiple PDZ domain crumbs cell polarity complex component)
- HLA-E (major histocompatibility complex, class I, E)
- PLXNC1 (plexin C1)
- RPL22 (ribosomal protein L22)
- HMGA1 (high mobility group AT-hook 1)
- SVIL (supervillin)
- PERP (p53 apoptosis effector related to PMP22)
- BEX3 (brain expressed X-linked 3)
- GOLGA8H (golgin A8 family member H)
- STX1A (syntaxin 1A)
- HMGA2 (high mobility group AT-hook 2)
- SERPINE2 (serpin family E member 2)
- HLA-DPA1 (major histocompatibility complex, class II, DP alpha 1)
- NT5E (5'-nucleotidase ecto)
- NRN1 (neuritin 1)
- TPP1 (tripeptidyl peptidase 1)
- SERPINF1 (serpin family F member 1)
- GOLGA8A (golgin A8 family member A)
- STC1 (stanniocalcin 1)
- LOC283683 (uncharacterized LOC283683)
- INHBA (inhibin subunit beta A)
- CCDC92 (coiled-coil domain containing 92)
- ZNF277 (zinc finger protein 277)
- IPO7 (importin 7)
- DES (desmin)
- TAP1 (transporter 1, ATP binding cassette subfamily B member)
- TGFBI (transforming growth factor beta induced)
- GOLGA8B (golgin A8 family member B)
- CCN2 (cellular communication network factor 2)
- AHNAK (AHNAK nucleoprotein)
- CD55 (CD55 molecule (Cromer blood group))

Decreased expression (66):
- PRR15L (proline rich 15 like)
- ALOX15B (arachidonate 15-lipoxygenase type B)
- KRT5 (keratin 5)
- TBL1X (transducin beta like 1 X-linked)
- HAT1 (histone acetyltransferase 1)
- TOR3A (torsin family 3 member A)
- SUV39H1 (SUV39H1 histone lysine methyltransferase)
- WIF1 (Wnt inhibitory factor 1)
- ESR1 (estrogen receptor 1)
- RIT1 (Ras like without CAAX 1)
- MALL (mal, T cell differentiation protein like)
- NTRK2 (neurotrophic receptor tyrosine kinase 2)
- LCP1 (lymphocyte cytosolic protein 1)
- APOBEC3B (apolipoprotein B mRNA editing enzyme catalytic subunit 3B)
- LOC100505650
- SFTPB (surfactant protein B)
- NQO1 (NAD(P)H quinone dehydrogenase 1)
- HSPA14 (heat shock protein family A (Hsp70) member 14)
- CCNA2 (cyclin A2)
- DLGAP5 (DLG associated protein 5)
- SPC25 (SPC25 component of NDC80 kinetochore complex)
- RFC4 (replication factor C subunit 4)
- KRT15 (keratin 15)
- CTSZ (cathepsin Z)
- ADM (adrenomedullin)
- MYBL2 (MYB proto-oncogene like 2)
- SLC39A8 (solute carrier family 39 member 8)
- AURKA (aurora kinase A)
- SHCBP1 (SHC binding and spindle associated 1)
- CSRP2 (cysteine and glycine rich protein 2)
- DHCR24 (24-dehydrocholesterol reductase)
- CLU (clusterin)
- PFKFB3 (6-phosphofructo-2-kinase/fructose-2,6-biphosphatase 3)
- GINS1 (GINS complex subunit 1)
- GPC3 (glypican 3)
- MLLT11 (MLLT11 transcription factor 7 cofactor)
- SUSD4 (sushi domain containing 4)
- LUM (lumican)
- AK4 (adenylate kinase 4)
- DDIT4 (DNA damage inducible transcript 4)
- FOLR1 (folate receptor alpha)
- AARS1 (alanyl-tRNA synthetase 1)
- SFN (stratifin)
- RAI14 (retinoic acid induced 14)
- TF (transferrin)
- LTF (lactotransferrin)
- PRDX1 (peroxiredoxin 1)
- GPI (glucose-6-phosphate isomerase)
- WFDC2 (WAP four-disulfide core domain 2)
- MREG (melanoregulin)
- PTN (pleiotrophin)
- MSMO1 (methylsterol monooxygenase 1)
- POLE2 (DNA polymerase epsilon 2, accessory subunit)
- RRM2 (ribonucleotide reductase regulatory subunit M2)
- ALDOC (aldolase, fructose-bisphosphate C)
- EBP (EBP cholestenol delta-isomerase)
- ANP32E (acidic nuclear phosphoprotein 32 family member E)
- SLC7A11 (solute carrier family 7 member 11)
- SFTPA2 (surfactant protein A2)
- RGS2 (regulator of G protein signaling 2)
- PCP4 (Purkinje cell protein 4)
- ENPP2 (ectonucleotide pyrophosphatase/phosphodiesterase 2)
- CA12 (carbonic anhydrase 12)
- SLPI (secretory leukocyte peptidase inhibitor)
- FEN1 (flap structure-specific endonuclease 1)
- NUSAP1 (nucleolar and spindle associated protein 1)
